CD300LD
Homo sapiens, Harmonizome dataset LINCS L1000 CMAP CRISPR Knockout Consensus Signatures

CD300 molecule-like family member d.  (NCBI Entrez Gene Database, 100131439)

Link: https://ncbi.nlm.nih.gov/gene/100131439
Set type: gene perturbation
Association: gene-gene associations by differential expression of gene A following perturbation of gene B
Measurement: gene expression by L1000 assay

Increased expression (249):
MAP7, FIS1, KRT14, CXCL10, PERP, KRT17, DNAJA3, SFN, ASNS, PPL, NXN, MBL2, XIC, HMOX1, KRT6A, H2BC12, PLK2, IL32, PHACTR2, AMDHD2, MYC, KRT16, AK1, TPSAB1, PMP22,
KRT7, MET, SLC2A6, TM4SF1, FBN2, PILRB, TGM2, STK26, SMURF1, KLK5, PLXND1, MYO6, RHOD, STC2, RNASE1, S100A2, GNAS, GAL, SPRR1B, TRIP6, TXLNA, AZGP1, MBOAT7, ACTN4, NEAT1,
TENT5A, KRT6B, DNAJB2, CXCL11, HSPA1A, JUNB, REXO2, CDC34, ME1, DCLK1, NAPA, RND3, INPP4B, LRP4, TLK2, TCF4, CCDC86, CD9, KIF5B, SOX9, LDOC1, MYOF, GPX3, IGF2R, RAB8A,
NPC1, EMP1, HSPB8, IFI27, CFB, NNMT, CXCL13, LMNA, LYPD3, TPD52L1, YBX3, ZKSCAN1, ARID1A, MTCL1, COL4A5, NOTCH2NLA, CST6, POLR2J, RABAC1, PEG10, NDUFV1, SLC38A1, ADAMTS1, SKIC2, ACSL1,
DUSP14, MALL, GRIA2, C1QA, CHI3L1, SIK1, HLA-C, CRYAB, KMT5B, SMAD7, HLA-B, NOTCH2, DYNLL1, AHNAK2, FAM30A, ZBED2, LGALS8, PGGHG, DUSP5, GSN, CHPF2, U2AF2, KLK11, MITF, STAT6,
LAMB3, KAZN, KRAS, EPHA2, SNRNP70, MED13, PTER, PHLDA2, DRAP1, IGFBP6, PLA2G15, TACSTD2, KCTD5, PBXIP1, GSTP1, ATF7IP, ABCG1, PPP1R15A, FN1, CUX1, TRRAP, FAM110B, DAAM2, SLC4A2, C1QB,
MEOX2, MAP7D1, BIK, CPB1, GADD45A, PTK2B, GALNT7, SPP1, PTP4A3, TRIM16, TXNRD1, G6PD, TRIO, NUCB1, RBPMS, FAM117A, PKP1, CPSF4, AUTS2, ANXA3, STK39, KANK1, BASP1, NUPR1, FADS3,
GNA11, AGAP1, RABEP2, MAGED1, SPRR2B, RBCK1, TACC2, TNFSF10, SOD2, ACIN1, MLLT11, CXCL9, LTBR, EML3, TRIM29, TGFBI, GUSBP3, UBA1, ZNHIT1, SULT1C2, CCN3, EMP3, DDX3X, NCOR2, PLAAT3,
EHD2, SLC7A11, P4HTM, S100A11, DAPK1, WASL, PROCR, SPRR1A, SSX1, IRF9, EIF3B, RNPS1, AMOTL2, ARHGEF2, CUL1, RELB, ATP1B1, NAV3, ACADVL, TCTA, TAP1, PPFIA1, CYB5R2, SLPI, BAD,
YARS1, PRKD2, ABHD4, RIT1, CAPNS1, AKAP9, KRT5, CREB1, CRCT1, BTBD3, ATP13A1, CDR2L, RRAGC, DYNC1LI2, MGRN1, FMOD, ELN, APOD, MGLL, BHMT2, HLA-A, TRAF3IP2, MYH9, RNF19B

Decreased expression (249):
HS2ST1, IGFBP5, SPARC, CXCL12, C7, TMT1A, ADD3, DAXX, HERPUD1, TFDP1, RARRES1, FABP1, NTS, HSD11B2, RNF167, CSGALNACT1, DCXR, GUCY2C, MARCKS, HEY1, RPA3, GPM6B, PLN, MT1H, NUDT21,
NGRN, BRCA1, DLK1, ATRAID, HAT1, LYZ, S100P, PLPBP, EIF1AY, CAMK2N1, PRKD3, NID1, MDFIC, PLK1, ACAT2, DIRAS3, RCAN1, ACTA2, MMD, LTBP1, BPHL, SHCBP1, ESD, ALCAM, KDM5D,
PRIM1, NLGN4X, COL1A2, MT1F, CFI, PLIN2, THY1, PEG3, NHS, CALB1, ID4, PDE4B, HSPD1, COLEC11, LEFTY1, GRAMD1C, BAMBI, LXN, DNAJB4, PADI2, CDH1, ADH5, SPC25, MAP2K6, TFPI,
ARL6IP1, CRELD2, ALDOB, GPM6A, MT1HL1, CASP2, TMEM38B, AZIN1, ALDH5A1, NEBL, GMDS, CYRIA, DPYSL3, HMMR, CRABP1, PID1, FAR2, EPCAM, PCCA, DIAPH2, CCNE2, LMO2, PCSK1N, CARMIL1, MAL,
NDUFB5, ZBTB18, TCF21, DPEP1, EDNRB, ID3, UMOD, PTPRZ1, ASRGL1, S100B, KIF18A, MT1G, SLC22A4, EVI2A, MS4A1, ASH2L, SDHD, LPAR6, GSTO1, POGLUT2, NR2F1, AK4, MPO, TDP1, EAPP,
UGP2, MMP12, LCP1, NR2F2, CEBPD, NPTX1, CETN2, MYBL1, OIP5, ID1, EAF2, DDX11, HBB, NRN1, SKIC8, NUP37, CARHSP1, THYN1, SCNN1A, ACOX2, NUDT4, TCEAL2, PAH, RLIG1, MRS2,
EXO1, GAD1, SERPINA1, FKBP5, PDIA3, POLE2, SNRPG, CYCS, ST6GAL1, GATD3, RPS4Y1, ATP10B, GLIPR1, ANXA6, C1orf115, CNR1, PTGER2, DDHD2, C6orf62, DKK1, CEP15, NDN, KYNU, IFRD2, PRKACB,
MRPL19, SRPX, ACTG2, RNGTT, XRCC5, CYTIP, NUDT9, CDH2, SRGN, CEMIP, RGS4, PIMREG, DLGAP5, FCGBP, PKIA, ARHGAP6, RNASE6, PIP5K1B, HNRNPL, SLC5A6, KLRB1, DHRS9, LAGE3, HOXA5, WFDC1,
RNASET2, RAD54B, EMP2, CD302, SET, SNRPD3, SLC3A1, IDH2, JPT1, PCYOX1L, SLC35A5, UBR7, RRAS2, TUBB2B, TEK, PBLD, VCAN, CRYZ, EIF5A, PIPOX, HSDL2, RPP40, SIRT5, ST3GAL6, ANK2,
RWDD3, ARHGAP15, RNASEH2A, MKNK2, ERI2, PLAT, SLC39A8, BDH2, NPHS2, SSR3, PITPNC1, APOBEC3B, ME2, IL33, ERLIN2, CSPG5, GRB7, CHEK2, SMS, MRPS18B, ANXA1, MT1X, SV2A, ROBO1
